# MGS1110 Murine C2C12 myoblast ectopic expression DUX4 v control GSE45854

Organism: Mus musculus
Source: Enrichr library SysMyo Muscle Gene Sets
Set type: genes differentially expressed in disease samples or models against controls
Resource: http://sys-myo.rhcloud.com/

Down-regulated or lower (169):
Gadd45b, Lysmd3, Matr3, Gclm, Eif5, Dmxl1, Sqstm1, Prpf39, Dnttip2, Diaph2, Casp8ap2, Gdf15, Gadd45g, Knl1, Il6, Plaur, Resf1, Nemf, Rsbn1, Klf6, Fnip1, Zfp292, Golga4, Wapl, Mdm2,
Gcc2, Abcc4, Usp18, Txnip, Mdn1, Ifi202b, Procr, Ifit1, Tpr, Thoc2, Sirt1, Oasl1, Cep170, Rbm25, Septin7, Atf3, Tnfaip3, Nol8, Rbms3, Larp4, Creld2, Cwf19l2, Rsad2, Ppp1r15a, Erbin,
Slk, Ier3, Zbtb11, Snhg12, Slc25a33, Zranb2, Setd2, Trib3, Nucleolin, Cxcl10, 1600020E01Rik, Tasor2, Areg, Zfp160, Pvt1, Ythdc1, Luc7l3, Ddx3x, Zfp948, Nop14, Myom2, Acot2, Slc3a2, Dzip3, Zfp758,
Arhgap12, Cenpe, Chka, Esf1, Fos, Sh3bgrl, Sgo2a, Snhg5, Btaf1, Trpm7, Pmaip1, Fgf21, Zfp280c, Nbeal1, Snhg17, Ddit3, Zfand2a, Zfp51, Maff, Rsrc2, Stmn4, Usp15, Smc5, Gadd45a, Hspa1a,
Srxn1, Pnn, Chac1, Serpinb9g, Jmjd1c, Pabpc1, Gnl3, Plcxd2, Slc30a1, Zfas1, Zzz3, Zfp958, Ca6, Togaram1, Rif1, P2rx7, Cpeb4, Atm, Hycc2, Mphosph8, Smarca5, Inhba, Hmox1, Ccar1, Eea1,
Evi5, Herpud1, Chd2, Chd1, Rassf1, Ranbp2, Npat, Cep57, Rock1, Ifih1, Prpf4b, Taf4b, Zbtb10, Ptgs2, Upf2, Ccl4, Myc, Zfp62, Gtf2h1, Clk4, Ppig, Ythdf3, Ifnb1, Nufip2, Ccnl1,
Arhgap11a, Bdp1, Nsrp1, Trp53inp1, Upf3b, BC003331, Ifrd1, Sltm, Akap9, 2410006H16Rik, Plk2, Impact, Hspa5, 5430416N02Rik, Tiparp, Ubxn4, Chm, Ppp4r3b, Lonrf1

Study: GSE45854
